# CPC005 PC3 24H-budesonide-10.0

Organism: Homo sapiens
Source: Enrichr library LINCS L1000 Chem Pert
Set type: genes differentially expressed after treatment with a drug or compound
Resource: https://clue.io/

Up-regulated or higher (17):
- ADH5 (alcohol dehydrogenase 5 (class III), chi polypeptide)
- ANK2 (ankyrin 2)
- AP3S2 (adaptor related protein complex 3 subunit sigma 2)
- APC (APC regulator of Wnt signaling pathway)
- APC2 (APC regulator of Wnt signaling pathway 2)
- AR (androgen receptor)
- ATF7IP (activating transcription factor 7 interacting protein)
- ATP9B (ATPase phospholipid transporting 9B)
- CIB2 (calcium and integrin binding family member 2)
- CLEC7A (C-type lectin domain containing 7A)
- COPZ2 (coat protein complex I subunit zeta 2)
- CREBZF (CREB/ATF bZIP transcription factor)
- DKK3 (dickkopf Wnt signaling pathway inhibitor 3)
- EIF5A (eukaryotic translation initiation factor 5A)
- GOLPH3 (golgi phosphoprotein 3)
- IFNA2 (interferon alpha 2)
- PCM1 (pericentriolar material 1)

Down-regulated or lower (43):
- YME1L1 (YME1 like 1 ATPase)
- CCND1 (cyclin D1)
- IPO7 (importin 7)
- AP1S1 (adaptor related protein complex 1 subunit sigma 1)
- ARID4B (AT-rich interaction domain 4B)
- NTRK2 (neurotrophic receptor tyrosine kinase 2)
- IGF1R (insulin like growth factor 1 receptor)
- KDR (kinase insert domain receptor)
- MLEC (malectin)
- CD84 (CD84 molecule)
- CHML (CHM like Rab escort protein)
- CYLD (CYLD lysine 63 deubiquitinase)
- PRDM4 (PR/SET domain 4)
- ATF1 (activating transcription factor 1)
- ITM2B (integral membrane protein 2B)
- HUS1 (HUS1 checkpoint clamp component)
- TG (thyroglobulin)
- CDC6 (cell division cycle 6)
- OGT (O-linked N-acetylglucosamine (GlcNAc) transferase)
- PTMA (prothymosin alpha)
- NR0B1 (nuclear receptor subfamily 0 group B member 1)
- BTBD7 (BTB domain containing 7)
- ITSN1 (intersectin 1)
- ATP1B1 (ATPase Na+/K+ transporting subunit beta 1)
- KIF5B (kinesin family member 5B)
- MGRN1 (mahogunin ring finger 1)
- CCNC (cyclin C)
- HNRNPH3 (heterogeneous nuclear ribonucleoprotein H3)
- NR4A2 (nuclear receptor subfamily 4 group A member 2)
- ALDH9A1 (aldehyde dehydrogenase 9 family member A1)
- TBC1D1 (TBC1 domain family member 1)
- PSMD10 (proteasome 26S subunit, non-ATPase 10)
- PRPF18 (pre-mRNA processing factor 18)
- HUNK (hormonally up-regulated Neu-associated kinase)
- NR0B2 (nuclear receptor subfamily 0 group B member 2)
- ACTL7A (actin like 7A)
- IL27RA (interleukin 27 receptor subunit alpha)
- ADAMTS7 (ADAM metallopeptidase with thrombospondin type 1 motif 7)
- MVB12B (multivesicular body subunit 12B)
- CLEC1B (C-type lectin domain family 1 member B)
- ALDOA (aldolase, fructose-bisphosphate A)
- PHKA1 (phosphorylase kinase regulatory subunit alpha 1)
- IDUA (alpha-L-iduronidase)
